Gene list: CRCGN014_HEPG2_3H:L20
Species: Homo sapiens
Database: Harmonizome dataset Carcinogenome Chemical Perturbation Carcinogenicity Signatures
Description: [1,1'-biphenyl]-3,3',4,4'-tetramine tetrahydrochloride 19.99 um perturbation at 3 h in HEPG2 (Carcinogenome)
Set type: small molecule perturbation
Association: gene-small molecule perturbation associations by differential expression of gene following small molecule perturbation
Measurement: gene expression by L1000 assay

Increased expression (23):
- PPARG (peroxisome proliferator activated receptor gamma)
- ABCC5 (ATP binding cassette subfamily C member 5)
- MLLT11 (MLLT11 transcription factor 7 cofactor)
- CHN1 (chimerin 1)
- CCL2 (C-C motif chemokine ligand 2)
- KLHL21 (kelch like family member 21)
- CSK (C-terminal Src kinase)
- TREM1 (triggering receptor expressed on myeloid cells 1)
- NR3C1 (nuclear receptor subfamily 3 group C member 1)
- MEST (mesoderm specific transcript)
- HOXA10 (homeobox A10)
- MAP7 (microtubule associated protein 7)
- GSTZ1 (glutathione S-transferase zeta 1)
- GPATCH8 (G-patch domain containing 8)
- UBR7 (ubiquitin protein ligase E3 component n-recognin 7)
- GPER1 (G protein-coupled estrogen receptor 1)
- TIAM1 (TIAM Rac1 associated GEF 1)
- IDE (insulin degrading enzyme)
- HOXA10-HOXA9 (HOXA10-HOXA9 readthrough)
- EGF (epidermal growth factor)
- RRS1 (regulator of ribosome synthesis 1)
- DDIT4 (DNA damage inducible transcript 4)
- SEMA3G (semaphorin 3G)

Decreased expression (17):
- SLC7A5 (solute carrier family 7 member 5)
- ITGAE (integrin subunit alpha E)
- PTPRK (protein tyrosine phosphatase receptor type K)
- TUBB6 (tubulin beta 6 class V)
- DERA (deoxyribose-phosphate aldolase)
- CCNB2 (cyclin B2)
- OXA1L (OXA1L mitochondrial inner membrane insertase)
- ATP6V1D (ATPase H+ transporting V1 subunit D)
- HLA-DMA (major histocompatibility complex, class II, DM alpha)
- MAP4K4 (mitogen-activated protein kinase kinase kinase kinase 4)
- PSRC1 (proline and serine rich coiled-coil 1)
- ST6GALNAC2 (ST6 N-acetylgalactosaminide alpha-2,6-sialyltransferase 2)
- EDEM1 (ER degradation enhancing alpha-mannosidase like protein 1)
- PSMD10 (proteasome 26S subunit, non-ATPase 10)
- CCND3 (cyclin D3)
- NTSR1 (neurotensin receptor 1)
- NUSAP1 (nucleolar and spindle associated protein 1)
